Organism: Homo sapiens
Source: DSigDB
Evidence: expression signature from Connectivity Map microarrays

Down in HL60 cells (25):
ACTR2 BLTP2 CASP2 CDC42 CHP1 COPA DHX9 DICER1 EIF5A EZR IQGAP1 LINC00273 LOC441155 MIR612 NEAT1 NUCKS1 SIKE1 SMC3 SRPRA SRSF11 SRSF6 USP10 WDR1 ZC3H11A ZNF124

Down in PC3 cells (7):
APOC2, APOC4, APOC4-APOC2, CDH6, CEACAM7, PBOV1, RBPMS

Compound: 6-azathymine
